Organism: Homo sapiens
Source: Harmonizome dataset Carcinogenome Chemical Perturbation Carcinogenicity Signatures
Set type: small molecule perturbation
Association: gene-small molecule perturbation associations by differential expression of gene following small molecule perturbation
Measurement: gene expression by L1000 assay

Increased expression (22):
- KIF5C (kinesin family member 5C)
- TXNRD1 (thioredoxin reductase 1)
- AGR2 (anterior gradient 2, protein disulphide isomerase family member)
- SLC37A4 (solute carrier family 37 member 4)
- ADO (2-aminoethanethiol dioxygenase)
- SPAG4 (sperm associated antigen 4)
- PDIA5 (protein disulfide isomerase family A member 5)
- FOSL1 (FOS like 1, AP-1 transcription factor subunit)
- MYC (MYC proto-oncogene, bHLH transcription factor)
- SCCPDH (saccharopine dehydrogenase (putative))
- FHL2 (four and a half LIM domains 2)
- MSRA (methionine sulfoxide reductase A)
- PIGP (phosphatidylinositol glycan anchor biosynthesis class P)
- HMGA2 (high mobility group AT-hook 2)
- DUSP4 (dual specificity phosphatase 4)
- POLD4 (DNA polymerase delta 4, accessory subunit)
- QSOX1 (quiescin sulfhydryl oxidase 1)
- PAF1 (PAF1 component of Paf1/RNA polymerase II complex)
- SATB1 (SATB homeobox 1)
- CBR1 (carbonyl reductase 1)
- NFATC3 (nuclear factor of activated T cells 3)
- PSMD8 (proteasome 26S subunit, non-ATPase 8)

Decreased expression (26):
- SLC5A6 (solute carrier family 5 member 6)
- PIK3C2B (phosphatidylinositol-4-phosphate 3-kinase catalytic subunit type 2 beta)
- PRR15L (proline rich 15 like)
- DDIT4 (DNA damage inducible transcript 4)
- OXA1L (OXA1L mitochondrial inner membrane insertase)
- SMNDC1 (survival motor neuron domain containing 1)
- DHRS7 (dehydrogenase/reductase 7)
- CAPN1 (calpain 1)
- TSPAN4 (tetraspanin 4)
- DNM1 (dynamin 1)
- UNC119 (unc-119 lipid binding chaperone)
- SYNE2 (spectrin repeat containing nuclear envelope protein 2)
- CIAPIN1 (cytokine induced apoptosis inhibitor 1)
- RIPOR2 (RHO family interacting cell polarization regulator 2)
- SUPV3L1 (Suv3 like RNA helicase)
- BTK (Bruton tyrosine kinase)
- DRC4 (dynein regulatory complex subunit 4)
- AGL (amylo-alpha-1,6-glucosidase and 4-alpha-glucanotransferase)
- GABRE (gamma-aminobutyric acid type A receptor subunit epsilon)
- CDPF1 (cysteine rich DPF motif domain containing 1)
- PLXNB2 (plexin B2)
- METTL17 (methyltransferase like 17)
- RAB3A (RAB3A, member RAS oncogene family)
- TFAP2C (transcription factor AP-2 gamma)
- CALB2 (calbindin 2)
- S100A4 (S100 calcium binding protein A4)

Gene list: CRCGN015_MCF10A.WT.HP_24H:F18
oxymetholone 11.33 um perturbation at 24 h in MCF10A.WT.HP (Carcinogenome)
